Organism: Homo sapiens
Source: CM4AI KOLF21J CRISPRi Gene Perturbation Atlas, Harmonizome

Up-regulated genes (274):
ELMO3, EIF4B, CMTM5, GFAP, PCDHA5, ZNHIT3, PCDHGB3, FNDC1, SLC12A1, CNIH4, BTBD10, ITGAM, PKD2, MED11, CD200R1L, DUSP26, SLC6A17, H2BW2, TMPPE, TMEM132D, PIP4K2A, TUBA3D, AKAP1, TNFRSF18, CHRND,
ZNF502, PRR36, MYL5, RNASE6, GSTT2, GABRA6, UBXN6, GJD4, SOCS6, TEX53, PRSS22, NUGGC, CTXN2, OR7D2, ZNF98, CRMP1, C8orf89, WNT3A, NAB2, BLNK, STX11, FGB, GADL1, ACSM5, GYPB,
CCR6, ELAVL4, C1GALT1, GRAPL, PEAK3, ZC3H10, STMN4, AKAP12, TACR2, ERVW-1, MUC6, THPO, CKM, SLC26A4, GSTM4, SMIM11, OSTN, SLC28A2, FAM151A, VN1R1, TSSK6, IMPG1, ATP6V1B1, CYP27B1, DNAH2,
GOLGA8M, BTBD17, PPIA, PLCD4, RNF135, PCDHGA2, CELF1, PXT1, OASL, DNAH1, HPS4, SH2D1A, NLN, HS3ST5, KCNE2, DMP1, CLDN23, WDR5, AKR7L, MTMR11, LDHD, ANKK1, FAM163A, DRC5, TSPAN1,
TBXT, RRH, THOP1, KIF19, ENTPD8, TMEM229A, SCEL, ARHGEF9, SLC6A4, CLBA1, PADI4, ALDH8A1, ALDH7A1, IL31RA, FGL2, MCU, GPR20, FGF9, UBE2K, SENP1, F2RL2, TCEA1, ZEB1, FGF7, AKR1B1,
CIP2A, ASIC4, RAB6C, UBE2F, ENPP1, GNPNAT1, DOK6, CYP2C18, S100A1, RNASE4, SLC6A20, PVRIG, CCNP, MRPL55, CPB1, PGBD5, TGFBR2, CES4A, FPR1, ISM2, ICAM5, HSF4, ATP13A5, LAPTM5, SELP,
NECTIN4, GDF7, SLC8A3, SEC63, SYT1, LRRC24, MYH1, SHISA2, APOD, LRRC56, BTBD18, XCL1, LRRC46, ARHGEF37, SLC6A13, ID4, HBA1, NLGN4X, SPNS2, CNTF, AGR2, PLA2G5, SELL, PDILT, C20orf204,
PLEKHG7, RGS7, GRIN1, VWDE, MGAT4D, ETV3L, CFAP99, PCDHGA11, CARNS1, GDF10, NPIPA7, HTR1E, LYPD8, PLA2G4E, PRDM12, DYTN, TBATA, SLITRK6, CSNK2B, PCDHAC2, ANXA2R, C6orf118, PRIMA1, MARF1, HTRA1,
TBX10, SPATA4, SLCO1C1, JPH2, TAC4, TRADD, YTHDF1, POLR1B, CXCL2, STOML3, SEL1L2, CCDC121, MS4A13, PCDHA3, KCNK4, ARPC3, ARL15, KCNIP3, COL6A5, GTF2A1L, CCDC152, C17orf113, RAB7B, MAP1LC3C, FANCL,
VWA3B, PLA2G2C, EMP1, SNX20, MYO7B, SLC7A9, PCDHA1, KCNQ5, SUN3, CCDC163, CSTA, CYBB, NOTCH2NLB, RFX7, ITGB2, TTLL13, ZIM2, H2BC17, TMX4, MT1A, LOC124902436, JUND, CABP4, C12orf71, ADGRA3,
ASAH2, CCR9, ZC3H12D, KLHL1, UTP15, VAV1, RSPO3, SUPT20H, PDCD1LG2, DPEP2, TTLL9, SHOC1, PTPN20, PUM2, NPIPA8, ZDHHC21, DDN, ARC, LRTM3, KLK6, USP53, PACC1, VAV3, POLDIP3

Silenced gene: MAPK6
